Organism: Homo sapiens
Source: Harmonizome dataset CMAP Signatures of Differentially Expressed Genes for Small Molecules
Set type: small molecule perturbation
Association: gene-small molecule associations by differential expression of gene following small molecule perturbation
Measurement: gene expression by microarray

Increased expression (99):
- AGGF1 (angiogenic factor with G-patch and FHA domains 1)
- AMT (aminomethyltransferase)
- AP1S1 (adaptor related protein complex 1 subunit sigma 1)
- APOM (apolipoprotein M)
- ARHGEF10 (Rho guanine nucleotide exchange factor 10)
- ARHGEF26 (Rho guanine nucleotide exchange factor 26)
- BCL2 (BCL2 apoptosis regulator)
- BLTP3B (bridge-like lipid transfer protein family member 3B)
- BTBD7 (BTB domain containing 7)
- CAMK2B (calcium/calmodulin dependent protein kinase II beta)
- CAMK2G (calcium/calmodulin dependent protein kinase II gamma)
- CD300C (CD300c molecule)
- CDC42EP4 (CDC42 effector protein 4)
- CHST4 (carbohydrate sulfotransferase 4)
- CLDN15 (claudin 15)
- COL7A1 (collagen type VII alpha 1 chain)
- COQ7 (coenzyme Q7, hydroxylase)
- DNAJB12 (DnaJ heat shock protein family (Hsp40) member B12)
- DRG2 (developmentally regulated GTP binding protein 2)
- DUSP4 (dual specificity phosphatase 4)
- ECI2 (enoyl-CoA delta isomerase 2)
- FASTKD5 (FASTK mitochondrial RNA regulator 5)
- FCGR2C (Fc gamma receptor IIc (gene/pseudogene))
- FOXG1 (forkhead box G1)
- GABRA2 (gamma-aminobutyric acid type A receptor subunit alpha2)
- GATA2 (GATA binding protein 2)
- GEMIN4 (gem nuclear organelle associated protein 4)
- GK (glycerol kinase)
- GNA11 (G protein subunit alpha 11)
- GPX2 (glutathione peroxidase 2)
- GSPT1 (G1 to S phase transition 1)
- H2BC8 (H2B clustered histone 8)
- H4C4 (H4 clustered histone 4)
- HOXA10 (homeobox A10)
- HOXB7 (homeobox B7)
- HSPG2 (heparan sulfate proteoglycan 2)
- IL13RA1 (interleukin 13 receptor subunit alpha 1)
- IQCK (IQ motif containing K)
- ITGAM (integrin subunit alpha M)
- KIAA0753 (KIAA0753)
- KIF13B (kinesin family member 13B)
- LAMC3 (laminin subunit gamma 3)
- LRP2 (LDL receptor related protein 2)
- LTB (lymphotoxin beta)
- MAP3K14 (mitogen-activated protein kinase kinase kinase 14)
- MAPT (microtubule associated protein tau)
- MARK4 (microtubule affinity regulating kinase 4)
- MAX (MYC associated transcriptional regulator X)
- MBTPS2 (membrane bound transcription factor peptidase, site 2)
- MDFI (MyoD family inhibitor)
- MDM4 (MDM4 regulator of p53)
- MECP2 (methyl-CpG binding protein 2)
- MED25 (mediator complex subunit 25)
- MINDY1 (MINDY lysine 48 deubiquitinase 1)
- MYL6 (myosin light chain 6)
- NAB1 (NGFI-A binding protein 1)
- NPM3 (nucleophosmin/nucleoplasmin 3)
- NUDT2 (nudix hydrolase 2)
- OAS2 (2'-5'-oligoadenylate synthetase 2)
- OR7E47P (olfactory receptor family 7 subfamily E member 47 pseudogene)
- PARG (poly(ADP-ribose) glycohydrolase)
- PDCD4 (programmed cell death 4)
- PDLIM5 (PDZ and LIM domain 5)
- PDLIM7 (PDZ and LIM domain 7)
- PHC1 (polyhomeotic homolog 1)
- PLPPR3 (phospholipid phosphatase related 3)
- PLSCR3 (phospholipid scramblase 3)
- POLR2L (RNA polymerase II, I and III subunit L)
- PRICKLE3 (prickle planar cell polarity protein 3)
- PTCRA (pre T cell antigen receptor alpha)
- RET (ret proto-oncogene)
- RRP12 (ribosomal RNA processing 12 homolog)
- RUNX1 (RUNX family transcription factor 1)
- SCAMP1 (secretory carrier membrane protein 1)
- SCLY (selenocysteine lyase)
- SCUBE3 (signal peptide, CUB domain and EGF like domain containing 3)
- SLC25A14 (solute carrier family 25 member 14)
- SLC3A1 (solute carrier family 3 member 1)
- SLC7A8 (solute carrier family 7 member 8)
- SLC8B1 (solute carrier family 8 member B1)
- SMAD5 (SMAD family member 5)
- SMPD2 (sphingomyelin phosphodiesterase 2)
- SOX4 (SRY-box transcription factor 4)
- SQSTM1 (sequestosome 1)
- SRR (serine racemase)
- ST3GAL6 (ST3 beta-galactoside alpha-2,3-sialyltransferase 6)
- TAOK2 (TAO kinase 2)
- TBCD (tubulin folding cofactor D)
- TFAP2A (transcription factor AP-2 alpha)
- TMEM63A (transmembrane protein 63A)
- TNFRSF4 (TNF receptor superfamily member 4)
- TOP3B (DNA topoisomerase III beta)
- TPM2 (tropomyosin 2)
- TRIM58 (tripartite motif containing 58)
- TRMO (tRNA methyltransferase O)
- USB1 (U6 snRNA biogenesis phosphodiesterase 1)
- VPS45 (vacuolar protein sorting 45 homolog)
- VWA5A (von Willebrand factor A domain containing 5A)
- ZNF354A (zinc finger protein 354A)

Decreased expression (98):
- EFHC1 (EF-hand domain containing 1)
- TFAP4 (transcription factor AP-4)
- KCNMB3 (potassium calcium-activated channel subfamily M regulatory beta subunit 3)
- SRD5A3 (steroid 5 alpha-reductase 3)
- TRPC4AP (transient receptor potential cation channel subfamily C member 4 associated protein)
- DHX35 (DEAH-box helicase 35)
- TPK1 (thiamin pyrophosphokinase 1)
- PJA1 (praja ring finger ubiquitin ligase 1)
- RFXAP (regulatory factor X associated protein)
- MINDY3 (MINDY lysine 48 deubiquitinase 3)
- NBEAL2 (neurobeachin like 2)
- ATF3 (activating transcription factor 3)
- FAAP24 (FA core complex associated protein 24)
- OCEL1 (occludin/ELL domain containing 1)
- MAST3 (microtubule associated serine/threonine kinase 3)
- CLEC7A (C-type lectin domain containing 7A)
- ABHD17B (abhydrolase domain containing 17B, depalmitoylase)
- SMA4
- PRAF2 (PRA1 domain family member 2)
- RAB33B (RAB33B, member RAS oncogene family)
- AHDC1 (AT-hook DNA binding motif containing 1)
- RPS6KA4 (ribosomal protein S6 kinase A4)
- STAG3 (STAG3 cohesin complex component)
- SETD1A (SET domain containing 1A, histone lysine methyltransferase)
- ZNF767P (zinc finger family member 767, pseudogene)
- GAB2 (GRB2 associated binding protein 2)
- TRIM5 (tripartite motif containing 5)
- HOOK2 (hook microtubule tethering protein 2)
- UBQLN4 (ubiquilin 4)
- PPDPF (pancreatic progenitor cell differentiation and proliferation factor)
- SDF2 (stromal cell derived factor 2)
- PNMA1 (PNMA family member 1)
- RNF144A (ring finger protein 144A)
- SP140L (SP140 like nuclear body protein)
- TNRC6B (trinucleotide repeat containing adaptor 6B)
- H2BC21 (H2B clustered histone 21)
- BIN3 (bridging integrator 3)
- BBS10 (Bardet-Biedl syndrome 10)
- FILIP1L (filamin A interacting protein 1 like)
- TET3 (tet methylcytosine dioxygenase 3)
- MAP3K3 (mitogen-activated protein kinase kinase kinase 3)
- PMCH (pro-melanin concentrating hormone)
- ITGAV (integrin subunit alpha V)
- CD1D (CD1d molecule)
- ATAD5 (ATPase family AAA domain containing 5)
- POLM (DNA polymerase mu)
- ZDHHC18 (zDHHC palmitoyltransferase 18)
- RCAN3 (regulator of calcineurin 3)
- STEAP1 (STEAP family member 1)
- IRF2 (interferon regulatory factor 2)
- RHOBTB1 (Rho related BTB domain containing 1)
- C11orf21 (chromosome 11 open reading frame 21)
- TMEM184B (transmembrane protein 184B)
- CIRSR (corepressor of RBPJ and splicing regulator)
- H2BC7 (H2B clustered histone 7)
- GPR27 (G protein-coupled receptor 27)
- ST6GALNAC4 (ST6 N-acetylgalactosaminide alpha-2,6-sialyltransferase 4)
- DBF4B (DBF4B-CDC7 kinase regulatory subunit)
- STX17 (syntaxin 17)
- SPATA2L (spermatogenesis associated 2 like)
- UBE2NL (ubiquitin conjugating enzyme E2 N like (gene/pseudogene))
- PWAR5 (Prader Willi/Angelman region RNA 5)
- QPCT (glutaminyl-peptide cyclotransferase)
- GRAMD1B (GRAM domain containing 1B)
- XRCC3 (X-ray repair cross complementing 3)
- KLK5 (kallikrein related peptidase 5)
- HEMK2 (HemK methyltransferase 2, ETF1 glutamine and histone H4 lysine)
- RNF126P1 (ring finger protein 126 pseudogene 1)
- SHARPIN (SHANK associated RH domain interactor)
- MON1B (MON1 vesicular trafficking associated B)
- NPFFR1 (neuropeptide FF receptor 1)
- ELP6 (elongator acetyltransferase complex subunit 6)
- DNA2 (DNA replication helicase/nuclease 2)
- KRI1 (KRI1 homolog)
- MLPH (melanophilin)
- LRRC20 (leucine rich repeat containing 20)
- ATP8B2 (ATPase phospholipid transporting 8B2)
- NAG18
- CEP131 (centrosomal protein 131)
- DSPP (dentin sialophosphoprotein)
- WWC2 (WW and C2 domain containing 2)
- SMR3A (submaxillary gland androgen regulated protein 3A)
- CDK6 (cyclin dependent kinase 6)
- ALG12 (ALG12 alpha-1,6-mannosyltransferase)
- AGO4 (argonaute RISC component 4)
- ABCA5 (ATP binding cassette subfamily A member 5)
- HS1BP3 (HCLS1 binding protein 3)
- H2AC25 (H2A clustered histone 25)
- ZNF580 (zinc finger protein 580)
- GNG11 (G protein subunit gamma 11)
- MAPKBP1 (mitogen-activated protein kinase binding protein 1)
- MANBA (mannosidase beta)
- CCDC15 (coiled-coil domain containing 15)
- PDE6C (phosphodiesterase 6C)
- GPATCH3 (G-patch domain containing 3)
- ABCF3 (ATP binding cassette subfamily F member 3)
- TBX19 (T-box transcription factor 19)
- S1PR4 (sphingosine-1-phosphate receptor 4)

Gene list: prilocaine-2352
